# PIP4P1

Organism: Homo sapiens
Source: CM4AI KOLF21J CRISPRi Gene Perturbation Atlas, Harmonizome

Up-regulated genes (241):
KCNN4, CFAP74, GON4L, LRRC38, LGALS4, UNC13C, FGF4, PLPP4, CHN1, ADGRF5, CFAP47, PPP4R2, GOLGA6L10, THSD8, AKR7L, C22orf31, RGPD3, PGBD1, ASB2, ZBED6, NME8, HPR, JSRP1, ITGB3, AANAT,
ANGPT4, MOB1A, TWIST1, WNT4, C1R, ABCG4, ADRA2A, CD8B, GLRA1, TMEM171, SMYD1, DNAH6, LRRC26, XAGE3, KCND3, MST1R, LY6G5C, CTXN3, LIPH, OR3A3, PRODH, EIF3CL, HPX, BTG4, TRIM42,
BCO1, GSTT4, NCF1, EMP1, ZFHX2, SLC12A4, PLA2G5, CHADL, FPR3, PCDHGB1, KCNK13, KRT222, SHC4, UBQLNL, PATE2, GPATCH1, IYD, SMAD1, PCDHGB7, ABCG8, USP50, FSD2, COX8C, TRPM5, MAPK8IP2,
PPP2R2A, GPRASP1, STS, IFIT1B, FLVCR1, SMIM41, CD5, OVOL3, GPR149, VWF, TCP11L2, GNGT2, TVP23B, SLC44A3, CATSPERD, TSPAN1, BAALC, BAG3, KYNU, PCDHB4, SLC2A5, PDC, HAL, CXCL13, ACY3,
PIERCE1, SIM2, LKAAEAR1, IGFL2, RAPGEF6, CEP70, TUBA3D, ELF1, KLKB1, RPA4, DENND4C, TMEM200A, BRWD1, C1orf202, DNAJC5G, SLC4A9, CCDC167, ENTPD8, SERPINE1, IRF4, COX6A2, C1QL3, UBE2QL1, HMGCS2, NGB,
HORMAD1, PHF24, GYS2, NPIPB9, SLC10A4, ITPA, H2BK1, LCP2, TMEM86A, C1orf146, PTGFR, PEX26, OTUD7A, ROBO1, CHRM5, NYX, RAB14, TNFSF13, CEP295NL, CD27, PENK, LCN10, EBF4, SLC22A8, DLG4,
MT1X, IFI35, CASTOR2, HEATR1, COLEC10, KCNE4, MEIOSIN, ZPBP, SPMIP11, SPRR2A, PCDHA5, PLK5, CSDC2, SGCB, SLCO1C1, ZMYND12, KCNA5, CSAG1, CPEB3, VWA7, SLC60A2, TKTL2, F5, KLF4, NCOA2,
PDYN, FGD2, GDF7, BMP8A, RAVER2, LONRF1, EZHIP, TNFRSF14, MAMLD1, FSHR, ABI3BP, C6orf163, CEACAM8, WWC1, ECM1, SLX1A, C1orf87, HEATR9, SPTBN5, MUCL1, ERICH6B, TRMT44, BTBD16, HMGCLL1, MAP2K6,
PTPRQ, EYA1, ACAN, OR7D2, SLC22A24, DPPA3, DQX1, WNT3, CLEC7A, CFAP54, UGT2A1, C20orf202, CBFA2T3, MAPK11, CDCP2, CELA2A, EPHB3, ANKS4B, UBE3C, OLAH, OCIAD2, CTF1, DUSP29, PLAAT4, LRRC25,
GSDMA, TEX26, FUT8, GTPBP10, GLB1L2, ST14, HIP1R, HAPSTR2, PCDHAC1, NUDT18, EQTN, GYPB, CFAP141, GPR26, PRKAA1, HBG2
